# Anaphase-Promoting Complex-Dependent Control Identity GSE122298 2

Organism: Homo sapiens
Source: Enrichr library RNAseq Automatic GEO Signatures Human
Set type: genes differentially expressed between conditions of a GEO RNA-seq study

Up-regulated or higher (250):
TMSB4X, VPS9D1, KRTCAP3, PROM1, MYL9, CXCL5, SIDT2, SNTG1, GAMT, RNASE1, COL6A3, CCDC78, RASGRF2, EBI3, TMEM200B, CCN1, UFM1, AP1S1, RP11-500M8.7, KDR, PTCHD4, SPATA18, BAX, ZFP57, RAB25,
CAV1, NT5C2, AC016577.1, MT1H, NAA40, BIVM-ERCC5, TNFRSF10D, MAGEB17, EZR, LPP, PLK2, HSPA1A, MT2A, TIMP4, TK2, AL021546.6, SULF2, SRA1, TRIM22, MYL11, ZNF135, UPP1, TKFC, PHF19, GALE,
PLAAT3, IL20RB, PGAM5, HTR7, ZNF561, EDIL3, CCDC97, KRT17, SAMD4A, MMP24, OGDHL, IDS, VIM, EMP3, RP11-1415C14.3, DNAJA1, PLA2G6, RP11-474G23.1, MPP1, RHOB, BANK1, BBS9, SP140, COBL, LEFTY2,
SERPINB9, VENTX, MYL7, ACRBP, AXL, EEA1, LTBP4, ECEL1, ADGRG3, ALPG, RPS27L, OLFML3, MGRN1, SNHG32, SOX15, TUBB6, SLC4A11, CTSB, PLEKHG4, METTL27, PODXL, HECW1, MAMDC4, PGGHG, TPM1,
C5orf63, PHLDA2, B3GALT5, ANK1, AC027612.6, CREB5, LAMC2, MEF2B, SPP1, AC007325.2, PHLDA3, RBM12, CER1, FHIT, F5, CSRP1, CNTNAP3, ITGA3, ANXA1, INPP5D, ATN1, SYTL2, VGF, ITM2B, TMEM88,
SLC46A1, INPPL1, CDH13, CAVIN1, ROBO2, ADGRL4, NDUFAF3, SMARCA1, HBA2, OR7E12P, ACTN1, RYR2, ACTG2, TPSG1, PTPRN, PLIN2, FUS, NES, HERC6, TAGLN, PXN, CAPN2, COL1A1, GRIN2D, TXNIP,
ITGB1P1, MMP23B, SPATA20, CAPN13, PRDM1, ABHD14A-ACY1, PCED1A, CADPS, COL8A1, IER3, ARRDC4, UPF1, PLOD1, ZRANB2, CYP2B6, VWCE, PRNP, COL7A1, EME2, KCNF1, ACTA2, ADM, GOLGA6D, MT1G, SMG9,
PADI2, CLYBL, FDXR, CAVIN3, PDE6B, APOBEC3B, CD151, SHC2, GRPR, CIMAP3, IRAK1, INTS7, COL12A1, MYO6, ACTC1, PCDH11X, MRS2, GLS2, PLAU, IGF2, CNN1, LGALS1, PADI3, FSTL1, GBGT1,
IL32, MAGEA4, LMO7, LAMA5, FOXH1, IKBIP, SOX14, SKA3, FADS3, ACTG1, COL9A3, TMC1, NECTIN3, TRIM54, CDH2, CALD1, SMS, SERPINE1, DLL3, COL2A1, ABCD1, EXOC3L1, MT1E, TUBB2A, CLC,
DPP7, RCOR2, SORBS2, PARN, UTF1, TXNRD2, FYTTD1, CDC42BPA, ALX1, GNA14, FOSL1, ACTA1, GSTT2B, EPS8L2, MAN2C1, ANXA3, FUBP1, DPH6, TNFRSF10C, AASS, FLNC, SFPQ, ACAD11, ZNF559-ZNF177, PPM1B

Down-regulated or lower (250):
ABCC6 ABCG2 ACAT2 ACKR3 ACSBG1 ACSL1 ACSS2 ACTL8 ADAM33 ADCYAP1R1 ADRA2C AGPAT4 AIF1L ANKRD13B APCDD1L APOC1 ARHGAP33 ARHGEF17 ATP2B2 ATP8B1 BCL11B BEX2 BRINP1 BTBD17 C14orf132
C16orf54 C1orf21 C1QTNF5 C3orf80 CACNA1G CASR CBX7 CCBE1 CCDC141 CCDC69 CCKBR CCM2L CDH22 CDHR1 CELF5 CENPVL1 CHST1 CLDN10 CNIH2 COL21A1 COL8A2 COL9A1 COMT CORO1A CPNE9
CRB2 CRYBB1 CSPG5 CXCL11 DAB2 DBI DCX DEPTOR DIRAS1 DISP2 DKK3 DNAAF1 DPYSL5 DTX1 DUSP4 EFHC2 EFHD2 EFNB1 EFNB3 EMP2 EPHB2 EPN3 ERFE EVL F13A1
FABP3 FABP7 FAM110D FAM78A FCGBP FCHO1 FDPS FGFBP3 FLRT2 FOXO4 FOXP4 FRMPD3 FRZB FSTL4 FXYD6 FZD2 GABRA3 GDPD2 GFRA2 GJA5 GNAO1 GNAZ GNG4 GNG7 GPR83
GPRIN1 GRIA1 GRIK3 GRIN2B GRK5 GSN GXYLT1P3 H1-2 H4C11 HAPLN3 HMGN5 IDO1 IGFBP4 IL21R IMPA2 INSYN1 ITLN2 JAKMIP2 JAM2 JDP2 KCNK12 KCNK6 KIF19 KIF21B KIF26A
KIRREL2 KLK1 KLK13 LBH LINC03124 LL0XNC01-16G2.1 LRFN1 LRRC3B LRRC4B LRRN2 LRRN3 LSS MACROH2A2 MADCAM1 MAML3 MAP2K6 MARCKSL1 MATN2 MCCC1 MCUB MFNG MGST1 MITF MLPH MTSS1
MYH14 MYH16 MYT1 NCAN NELFCD NEU4 NIBAN1 NOS1 NPIPB9 NR6A1 NRXN2 OR2A1 OSBPL5 OVOL2 OXTR PAQR5 PCSK9 PDZD9 PEBP1 PITX3 PLA2G7 PLEKHA6 PLPPR1 PPP1R13B PPP1R17
PROX2 PRR29 PRRT4 PRRX2 PRSS35 PTCHD1 PTN PTP4A3 PTPRO QRFPR RAB33A RAI2 RAMP1 RASAL1 RBBP8NL RCAN2 RGN RHBDL3 RIMS4 RNASE4 RNF112 RNF157 RORB RP11-1415C14.4 RP11-141O19.1
RP11-460E7.8 RP11-475I24.9 RPL22L1 RPL32P3 RPRML RPSAP41 RYR1 SACK1A SCRT2 SCUBE1 SERPINF2 SFRP1 SFRP5 SH2D5 SH3PXD2A SLC25A1 SLC30A3 SLC7A7 SLC7A8 SLX1A SMPDL3A SMPDL3B SPATA16 SRGAP2C SRGAP3
ST8SIA5 STAC2 STMN3 STUM SYT12 SYT13 SYT2 TAFA5 TFEB TLCD3B TMEM26 TNFAIP2 TRPV6 TSPAN32 TUBA1A UPK3B VSX2 VWA2 VWA5B1 WDR86 XYLT1 YBX2 ZDHHC22 ZNF385D ZNF813

Study: GSE122298
